# PC

Organism: Homo sapiens
Source: Harmonizome dataset CM4AI KOLF21J CRISPRi Gene Perturbation Atlas
Set type: gene perturbation
Association: gene-gene perturbation associations by differential expression of gene A following perturbation of gene B
Measurement: gene expression by RNA-seq

pyruvate carboxylase. This gene encodes pyruvate carboxylase, which requires biotin and ATP to catalyse the carboxylation of pyruvate to oxaloacetate. The active enzyme is a homotetramer arranged in a tetrahedron which is located exclusively in the mitochondrial matrix. Pyruvate carboxylase is involved in gluconeogenesis, lipogenesis, insulin secretion and synthesis of the neurotransmitter glutamate. Mutations in this gene have been associated with pyruvate carboxylase deficiency. Alternatively spliced transcript variants with different 5' UTRs, but encoding the same protein, have been found for this gene. [provided by RefSeq, Jul 2008] (NCBI Entrez Gene Database, 5091)

Increased expression (219):
DCAF4L1, SCNN1B, ABCG5, VSTM1, EPO, OR2F1, KLK4, GABRA6, PPP1R14C, SUN2, CLEC4G, C1orf162, ZNF624, ZBTB16, HSPA1L, SHOX, ZNF703, DES, GUCY2D, PTGER2, KCNU1, MIXL1, HIGD1C, ATOH7, PCDHB4,
RGS4, GLRA3, OR10A4, FAM90A1, DHRS9, ARHGAP36, UMOD, DAPP1, GALP, APLN, PRDM1, WFDC11, GJA10, MS4A18, LRRC10B, TMEM217, CYP4F12, LYNX1, DNASE1, PROP1, MNX1, GYPB, ZAP70, NEU4, GIMAP4,
TMC8, ETV2, SCNN1G, LRRC14B, PCDHB8, SPINK4, SLC25A2, C1QTNF9B, ASB11, DUSP9, ACER1, MYH7, LTB4R2, SQOR, HTD2, JAML, ODAPH, CFAP276, RHEX, H2BC12L, H3C13, LOC124903372, CIMAP1B, MYL10, ABCA9,
LTK, CD19, HEATR9, PLEKHG7, LOX, KLHL35, RAET1E, ATP13A5, IRF5, AGT, LEF1, TBX3, TAS1R2, LRRC72, LGSN, ASIC4, CFAP52, LTF, SPDYE8, CLDN34, TSPAN32, CALML6, OR13A1, MAPK11, TBX1,
CTXN3, TBC1D28, KCNV1, WDFY4, SULT1E1, ERP27, ABCA13, MAEL, EPX, KRT16, DCAF12L2, CST7, ARR3, EXTL1, TBC1D10C, TTLL10, SLC11A1, MR1, CCL25, GLYATL3, KISS1, CER1, CWH43, APOH, CABP7,
DDX4, MMP3, CEACAM20, MEIS1, MGP, LAMB3, OR14A2, FKBP1C, SFTA2, VWC2L, MAGEC3, IRX4, OR6B1, ART1, LCT, HBA1, LY6G6D, MORN5, B4GALNT2, PRH2, FCAR, GPR62, SLC6A20, OR10G3, LHX2,
OR13G1, ALDH3A1, ZNF404, MC1R, C1orf202, ZNF324B, SLIT1, SERPINF1, AKR1E2, WFDC1, PRKAR1A, TRAPPC2L, FSTL1, ZBTB24, CX3CL1, IRX3, IGFBP6, TENT4B, ILRUN, UBE2D3, BRD10, AHSA1, VPS39, PPM1B, USPL1,
DIP2A, RBM42, METTL4, NMUR1, TRABD2B, IRF7, NHSL3, P2RY12, CENPX, PCDHB16, GOLGA5, SMIM24, PSMD13, SATB1, C19orf53, STX1A, H2AJ, PTDSS2, TMEM106C, FOXO3B, EIF3CL, SIGLEC10, ATP6V1B2, ZNF30, MLEC,
TRIB1, RAB27A, CDA, EGFL6, ME1, SIX1, MAP3K4-AS1, KCTD4, ADAMTS14, COX14, ABCG4, LOC114841035, DYNC2I1, CAMKK2, NT5DC3, TENT5A, ERV3-1, TBC1D20, LSM12

Decreased expression (108):
- IQCJ (IQ motif containing J)
- LRRIQ1 (leucine rich repeats and IQ motif containing 1)
- MAMSTR (MEF2 activating motif and SAP domain containing transcriptional regulator)
- FAM227A (family with sequence similarity 227 member A)
- MICOS10 (mitochondrial contact site and cristae organizing system subunit 10)
- B3GNT8 (UDP-GlcNAc:betaGal beta-1,3-N-acetylglucosaminyltransferase 8)
- GAD2 (glutamate decarboxylase 2)
- GAD1 (glutamate decarboxylase 1)
- DNAH2 (dynein axonemal heavy chain 2)
- ANPEP (alanyl aminopeptidase, membrane)
- CLNK (cytokine dependent hematopoietic cell linker)
- SLCO1C1 (solute carrier organic anion transporter family member 1C1)
- LCP1 (lymphocyte cytosolic protein 1)
- PIK3C2G (phosphatidylinositol-4-phosphate 3-kinase catalytic subunit type 2 gamma)
- FADS6 (fatty acid desaturase 6)
- FAM229A (family with sequence similarity 229 member A)
- AADACL3 (arylacetamide deacetylase like 3)
- ROPN1L (rhophilin associated tail protein 1 like)
- PNLIPRP2 (pancreatic lipase related protein 2 (gene/pseudogene))
- CSGALNACT1 (chondroitin sulfate N-acetylgalactosaminyltransferase 1)
- XKRX (XK related X-linked)
- MLANA (melan-A)
- ESR1 (estrogen receptor 1)
- MTMR3 (myotubularin related protein 3)
- CD48 (CD48 molecule)
- BBS5 (Bardet-Biedl syndrome 5)
- LRRC8C-DT (LRRC8C divergent transcript)
- CES3 (carboxylesterase 3)
- ZCCHC8 (zinc finger CCHC-type containing 8)
- HSPB2 (heat shock protein family B (small) member 2)
- SMIM22 (small integral membrane protein 22)
- BHLHA15 (basic helix-loop-helix family member a15)
- F10 (coagulation factor X)
- PLA2G2A (phospholipase A2 group IIA)
- RSPH10B2 (radial spoke head 10 homolog B2)
- CNR2 (cannabinoid receptor 2)
- CLEC18B (C-type lectin domain family 18 member B)
- FAM209B (family with sequence similarity 209 member B)
- KRT222 (keratin 222)
- PDCD1LG2 (programmed cell death 1 ligand 2)
- KCNK7 (potassium two pore domain channel subfamily K member 7)
- BBOX1 (gamma-butyrobetaine hydroxylase 1)
- MYLK4 (myosin light chain kinase family member 4)
- CBX8 (chromobox 8)
- CTF1 (cardiotrophin 1)
- TPTE2 (transmembrane phosphoinositide 3-phosphatase and tensin homolog 2)
- VWF (von Willebrand factor)
- SOX12 (SRY-box transcription factor 12)
- NTM (neurotrimin)
- C7orf78 (chromosome 7 open reading frame 78)
- ACSM3 (acyl-CoA synthetase medium chain family member 3)
- ARK2N (arkadia (RNF111) N-terminal like PKA signaling regulator 2N)
- PLK3 (polo like kinase 3)
- SFMBT2 (Scm like with four mbt domains 2)
- ACTR3 (actin related protein 3)
- CEP57 (centrosomal protein 57)
- CLIP1 (CAP-Gly domain containing linker protein 1)
- NPHP1 (nephrocystin 1)
- KCNK2 (potassium two pore domain channel subfamily K member 2)
- OTUD7A (OTU deubiquitinase 7A)
- MCM3 (minichromosome maintenance complex component 3)
- SPATA12 (spermatogenesis associated 12)
- GRIA3 (glutamate ionotropic receptor AMPA type subunit 3)
- KCNE3 (potassium voltage-gated channel subfamily E regulatory subunit 3)
- PSMB7 (proteasome 20S subunit beta 7)
- NPIPB11 (nuclear pore complex interacting protein family member B11)
- TOPBP1 (DNA topoisomerase II binding protein 1)
- PMVK (phosphomevalonate kinase)
- C1orf167 (chromosome 1 open reading frame 167)
- PVALEF (parvalbumin like EF-hand containing)
- ASB2 (ankyrin repeat and SOCS box containing 2)
- CD248 (CD248 molecule)
- WDR59 (WD repeat domain 59)
- C16orf54 (chromosome 16 open reading frame 54)
- SUGP1 (SURP and G-patch domain containing 1)
- NPIPB15 (nuclear pore complex interacting protein family member B15)
- DNAJA4 (DnaJ heat shock protein family (Hsp40) member A4)
- CPT2 (carnitine palmitoyltransferase 2)
- GLRX (glutaredoxin)
- INA (internexin neuronal intermediate filament protein alpha)
- BRME1 (break repair meiotic recombinase recruitment factor 1)
- OCA2 (OCA2 melanosomal transmembrane protein)
- ANAPC2 (anaphase promoting complex subunit 2)
- NPY5R (neuropeptide Y receptor Y5)
- CCNB1IP1 (cyclin B1 interacting protein 1)
- ANKRD45 (ankyrin repeat domain 45)
- POT1 (protection of telomeres 1)
- COL6A3 (collagen type VI alpha 3 chain)
- NAIF1 (nuclear apoptosis inducing factor 1)
- ESRP2 (epithelial splicing regulatory protein 2)
- PRC1 (protein regulator of cytokinesis 1)
- LRRC37A3 (leucine rich repeat containing 37 member A3)
- CDC16 (cell division cycle 16)
- HHLA1 (HHLA1 neighbor of OC90)
- PRRT3 (proline rich transmembrane protein 3)
- KNTC1 (kinetochore associated 1)
- MANEA (mannosidase endo-alpha)
- COMMD7 (COMM domain containing 7)
- C19orf81 (chromosome 19 open reading frame 81)
- NUS1 (NUS1 dehydrodolichyl diphosphate synthase subunit)
- ATF5 (activating transcription factor 5)
- RAP2A (RAP2A, member of RAS oncogene family)
- PPFIBP1 (PPFIB scaffold protein 1)
- EIF4G1 (eukaryotic translation initiation factor 4 gamma 1)
- GRIP1 (glutamate receptor interacting protein 1)
- H3C12 (H3 clustered histone 12)
- DAB1 (DAB adaptor protein 1)
- UBE2C (ubiquitin conjugating enzyme E2 C)
